# RASSF2

Organism: Homo sapiens
Source: Harmonizome dataset CM4AI KOLF21J CRISPRi Gene Perturbation Atlas
Set type: gene perturbation
Association: gene-gene perturbation associations by differential expression of gene A following perturbation of gene B
Measurement: gene expression by RNA-seq

Ras association (RalGDS/AF-6) domain family member 2. This gene encodes a protein that contains a Ras association domain. Similar to its cattle and sheep counterparts, this gene is located near the prion gene. Two alternatively spliced transcripts encoding the same isoform have been reported. [provided by RefSeq, Jul 2008] (NCBI Entrez Gene Database, 9770)

Increased expression (262):
PIK3C2G, PCGF1, TCF15, EFEMP2, SIRT2, FAM186A, SFRP5, PI4K2A, CCDC92, TMEM139, MMP7, TMEM191C, GAPDHS, THPO, NME8, RBPJL, NFIC, GMNC, PRRT1B, TMEM200C, TLDC2, FAM9B, RBP2, RPS21-DT, CABS1,
REM2, OR4D9, BRICD5, GJA10, IGFL4, CCNB3, TM4SF20, IGFL2, SPAM1, OR52A5, CX3CL1, PGAM4, DNASE1L2, DCAF4L1, MBLAC1, SSTR1, UNC13C, SKOR1, LMO1, GPR20, GIMAP4, TIMD4, PSCA, SFTPD, NCKAP1L,
BHLHE40, LRRC10B, ARRDC4, PLK5, LBP, LBX2, C11orf86, SLC22A13, SLC15A5, SULT1A4, SPOCD1, SLC30A4, MUSK, ADH1A, SMIM5, DRC5, TMPRSS4, TMPRSS3, USP47, MYEOV, CYB5D1, GATA4, WDR93, ZAR1L, ABHD15,
PGA3, PGLYRP1, ABCC12, FIMP1, GBP4, GNG14, PRR20G, TMEM238L, ACP7, CLTRN, CATSPERZ, PLAAT4, TCIM, SMIM41, ACP3, SPMIP1, CLDN22, PIWIL1, IZUMO1, HHEX, PLCXD3, FPR2, TSSK4, FAM187B, PDE6C,
RASL10A, CSRP3, PARP3, ZNF491, CAPN14, MAP1LC3C, IRF4, ESR1, MIA, LEF1, IL5, ZNF575, SCRT1, TMEM236, POLR2L, MAL, MAG, IRF8, COLEC10, LIG4, DPRX, ANKRD63, GET4, ADAM8, SERINC4,
TMED6, CDH10, MAB21L1, COX6A2, NUPR1, AQP3, BTNL8, TESPA1, CASS4, PMP2, DCAF12L2, LRRC46, TMEM132D, KCNK9, GAGE10, SMKR1, SLC13A5, ACCSL, EVPLL, LMOD3, MUC13, HLA-G, OSR1, KCNA3, PCDHAC1,
ADCY4, FAM151A, GJC2, GOLGA8N, CCDC170, LY6G6C, LY6G6D, CLEC1A, IFI35, SSC5D, KLK7, KLK3, MESP1, PLCL1, ZGLP1, PDCD1LG2, CDH17, PRTN3, CA5A, OR52N2, HMX1, ZNF396, OXER1, MSANTD1, XCR1,
SDSL, SLC34A2, AGBL1, CLCNKA, CIB3, TICAM1, MRGPRX3, POPDC2, KIF12, LOC105378220, SLC22A7, PNLDC1, DNAH2, PRSS21, KRTAP13-4, ACADL, PITX3, ZC3H11B, ICAM5, PTCRA, PIK3R6, ACKR2, FUT6, NUTM2G, POTEI,
BIN2, TBC1D28, KCNJ10, COMT, SLC5A10, DGKG, PTAFR, MT1X, GLIPR1L1, PRSS35, PHF8, NDEL1, NAV3, ZFAND6, S1PR5, KRTAP5-11, MRPL28, FBXW2, CDC5L, PPP1R1A, TTYH1, CHD7, NUP62, PPP1R15B, KCND2,
COPS3, PRPS2, SLC35A2, PIGH, ZBTB49, POLR3A, RFXAP, ZNF212, NLGN4X, PAPLN, STPG1, BTG1, PTEN, ARHGEF19, ZNG1F, EVI2B, COLEC11, RRAGD, STMP1, CDK2, NPLOC4, CLINT1, GUSB, TIMM10, CDC37,
NQO2, HMMR, MXD4, CBX5, KLHDC7A, FBXO34, VPS18, MSI1, FUOM, ZFP64, MTREX, ADAMTS7

Decreased expression (133):
- KIAA1191 (KIAA1191)
- RARA (retinoic acid receptor alpha)
- CTBS (chitobiase)
- TRIM69 (tripartite motif containing 69)
- PRADC1 (protease associated domain containing 1)
- SERPINI1 (serpin family I member 1)
- C1R (complement C1r)
- ABHD14B (abhydrolase domain containing 14B)
- ACTL6B (actin like 6B)
- ZNF184 (zinc finger protein 184)
- PNMA8A (PNMA family member 8A)
- ETFBKMT (electron transfer flavoprotein subunit beta lysine methyltransferase)
- MYORG (myogenesis regulating glycosidase)
- SLC24A4 (solute carrier family 24 member 4)
- GXYLT2 (glucoside xylosyltransferase 2)
- ISG20L2 (interferon stimulated exonuclease gene 20 like 2)
- SLC43A1 (solute carrier family 43 member 1)
- MBOAT1 (membrane bound glycerophospholipid O-acyltransferase 1)
- HBS1L (HBS1 like translational GTPase)
- HYLS1 (HYLS1 centriolar and ciliogenesis associated)
- MEST (mesoderm specific transcript)
- FRRS1L (ferric chelate reductase 1 like)
- JPH3 (junctophilin 3)
- MUS81 (MUS81 structure-specific endonuclease subunit)
- ZNF414 (zinc finger protein 414)
- PCSK9 (proprotein convertase subtilisin/kexin type 9)
- CDC14A (cell division cycle 14A)
- TSR2 (TSR2 ribosome maturation factor)
- EYA4 (EYA transcriptional coactivator and phosphatase 4)
- C19orf38 (chromosome 19 open reading frame 38)
- RPL3L (ribosomal protein L3 like)
- PCDHGA12 (protocadherin gamma subfamily A, 12)
- HBEGF (heparin binding EGF like growth factor)
- CRIP1 (cysteine rich protein 1)
- FCGBP (Fc gamma binding protein)
- RASSF9 (Ras association domain family member 9)
- PTGR3 (prostaglandin reductase 3)
- KCNMB1 (potassium calcium-activated channel subfamily M regulatory beta subunit 1)
- BEST1 (bestrophin 1)
- CCDC121 (coiled-coil domain containing 121)
- PPP1R42 (protein phosphatase 1 regulatory subunit 42)
- KBTBD12 (kelch repeat and BTB domain containing 12)
- KLHL34 (kelch like family member 34)
- ENPP4 (ectonucleotide pyrophosphatase/phosphodiesterase 4)
- TRIM17 (tripartite motif containing 17)
- C11orf52 (chromosome 11 open reading frame 52)
- TRPC6 (transient receptor potential cation channel subfamily C member 6)
- DRICH1 (aspartate rich 1)
- CPT1B (carnitine palmitoyltransferase 1B)
- OSBPL7 (oxysterol binding protein like 7)
- LRRC55 (leucine rich repeat containing 55)
- SEPTIN4 (septin 4)
- ALDH1A1 (aldehyde dehydrogenase 1 family member A1)
- A1CF (APOBEC1 complementation factor)
- LHX8 (LIM homeobox 8)
- SLITRK3 (SLIT and NTRK like family member 3)
- FRMPD1 (FERM and PDZ domain containing 1)
- C17orf107 (chromosome 17 open reading frame 107)
- SGMS2 (sphingomyelin synthase 2)
- ALS2CL (ALS2 C-terminal like)
- BAIAP3 (BAI1 associated protein 3)
- DKK2 (dickkopf Wnt signaling pathway inhibitor 2)
- HSPB8 (heat shock protein family B (small) member 8)
- ADAM2 (ADAM metallopeptidase domain 2)
- LRRC27 (leucine rich repeat containing 27)
- RFX4 (regulatory factor X4)
- DPEP3 (dipeptidase 3)
- GCNT3 (glucosaminyl (N-acetyl) transferase 3, mucin type)
- MXRA8 (matrix remodeling associated 8)
- TPR (translocated promoter region, nuclear basket protein)
- VAMP1 (vesicle associated membrane protein 1)
- USP3 (ubiquitin specific peptidase 3)
- BRD10 (bromodomain containing 10)
- RNF103 (ring finger protein 103)
- RAB33A (RAB33A, member RAS oncogene family)
- MVK (mevalonate kinase)
- MYO1H (myosin IH)
- BMPER (BMP binding endothelial regulator)
- GMPPA (GDP-mannose pyrophosphorylase A)
- SPTBN4 (spectrin beta, non-erythrocytic 4)
- KLF7 (KLF transcription factor 7)
- IPO13 (importin 13)
- RAB3C (RAB3C, member RAS oncogene family)
- MRPL3 (mitochondrial ribosomal protein L3)
- EID2B (EP300 interacting inhibitor of differentiation 2B)
- SCN11A (sodium voltage-gated channel alpha subunit 11)
- BTBD10 (BTB domain containing 10)
- BRMS1 (BRMS1 transcriptional repressor and anoikis regulator)
- CNIH1 (cornichon family member 1)
- IGSF8 (immunoglobulin superfamily member 8)
- GCNA (germ cell nuclear acidic peptidase)
- HIC2 (HIC ZBTB transcriptional repressor 2)
- PPP4R3A (protein phosphatase 4 regulatory subunit 3A)
- ARMC3 (armadillo repeat containing 3)
- ARHGAP18 (Rho GTPase activating protein 18)
- TBL1XR1 (TBL1X/Y related 1)
- LLGL2 (LLGL scribble cell polarity complex component 2)
- TIMM17B (translocase of inner mitochondrial membrane 17B)
- SSPN (sarcospan)
- KCNB1 (potassium voltage-gated channel subfamily B member 1)
- DSCAML1 (DS cell adhesion molecule like 1)
- NCAPG2 (non-SMC condensin II complex subunit G2)
- YIPF4 (Yip1 domain family member 4)
- GAS2L3 (growth arrest specific 2 like 3)
- WDFY1 (WD repeat and FYVE domain containing 1)
- TBC1D30 (TBC1 domain family member 30)
- TPMT (thiopurine S-methyltransferase)
- F12 (coagulation factor XII)
- CCDC93 (CCC complex scaffolding subunit CCDC93)
- USP27X (ubiquitin specific peptidase 27 X-linked)
- UNG (uracil DNA glycosylase)
- TMPRSS2 (transmembrane serine protease 2)
- GALE (UDP-galactose-4-epimerase)
- LMBRD2 (LMBR1 domain containing 2)
- NAE1 (NEDD8 activating enzyme E1 subunit 1)
- NRSN2 (neurensin 2)
- SOBP (sine oculis binding protein homolog)
- IFT56 (intraflagellar transport 56)
- PGAP3 (post-GPI attachment to proteins phospholipase 3)
- PDE4DIP (phosphodiesterase 4D interacting protein)
- MRPL20 (mitochondrial ribosomal protein L20)
- NF1 (neurofibromin 1)
- MARCHF5 (membrane associated ring-CH-type finger 5)
- XPO6 (exportin 6)
- S100A6 (S100 calcium binding protein A6)
- TEX30 (testis expressed 30)
- PPP2R3C (protein phosphatase 2 regulatory subunit B''gamma)
- RPN1 (ribophorin I)
- TZMP1 (transition zone microprotein 1)
- PDCD6 (programmed cell death 6)
- MSL2 (MSL complex subunit 2)
- POP7 (POP7 ribonuclease P/MRP subunit)
- TMEM9 (transmembrane protein 9)
